NR1D2 knockdown 96h A375
Homo sapiens, Enrichr library L1000 Kinase and GPCR Perturbations

Set type: genes differentially expressed after knockdown, knockout, mutation or overexpression of the named gene
Resource: https://clue.io/

Up-regulated or higher (300):
PRELID3A, CCT5, SLC4A1AP, TAAR2, MTMR10, ZNF276, CRHR1, MSI1, CTAGE11P, SS18L1, RFPL1, TP63, CCDC134, NPPC, KCTD13, LOC100129250, DOP1A, AKAP10, POFUT2, RPS14, ZNF154, KLHL21, GLRA3, TTLL5, MC1R,
SARDH, MELTF, TBX19, SPAM1, TMC7, NDOR1, MYF5, CYP2R1, DELEC1, DOCK5, IDUA, ATP13A1, CYP2C9, CLTC, PDE7B, LPA, ZNF41, ZNF281, ZNF639, ARHGAP1, GCNT4, EPM2A, KEAP1, LOC100131825, PYGO1,
LCOR, LOC100130354, TSC22D2, CEP72, ALG3, BOK, ZBTB6, RAB40A, PDZD7, CA5B, ZCCHC14, SLC8A1, RAB28, TIAM2, FASLG, ADAM2, HRH4, SSTR1, ATP9B, SCAND2P, RBMXL2, PSME4, PKDREJ, SMG5, DPY19L1P1,
DYRK1B, KCNA10, EMC1, H3C12, RER1, VPS45, GDF11, MAPK8IP3, SPICE1, GLI2, GPR107, SCRIB, RABEP2, DCAF17, KCNAB3, CIRBP, SQSTM1, EXOC6B, ZNF81, BAIAP2L2, CFAP44, SLC2A4, CDK13, ALX3, CEP104,
FXR2, GOLGA8G, ZNF696, C2orf42, SLC9A1, CHRNE, LOC440792, NPLOC4, PDE6C, BRIP1, SENP5, KDSR, AFAP1, BRD9, RBP3, WDR59, SEMA3D, MLL4, AHI1, EPS15L1, TNPO2, TFAP4, ADAM19, GABARAPL3, ADGRE2,
ANKMY1, CDH8, DSCR4, SIGLEC8, COLQ, JAK3, ZNF493, ZZEF1, CAD, GIPR, SYNJ2, SIK2, ID2B, TSKS, CHRNA4, LTB4R2, WRNIP1, BORCS6, FHIP2B, ATF6B, TRGV5, KLF17P1, GLP2R, OR2J2, NACA2,
BEAN1, KLRA1P, RIF1, IFNA6, PDIA2, RXFP3, CLCN7, ARFGEF2, HS3ST3B1, TP53AIP1, LIM2, NOX3, TERF2IP, GJC2, VPS13B, TECPR2, MAN1A2, RORB, FUT9, GRIP1, FRMD4B, ZNF614, SIKE1, VPS53, WDR25,
TAF4, ADRA1A, CEP250, ST8SIA5, WNT6, H2BC3, CT62, KNL1, MYBBP1A, SCAMP3, TRPC5, MAFG, LFNG, SLC16A8, ADRA1D, ELOB, H3C1, ZBTB1, PHLPP1, PIWIL1, PCDHB17P, PMCHL1, ZNF221, MAP2K3, PPP4R3B,
C5AR2, N4BP3, AOC2, HTR1D, ZSWIM1, CRX, HES2, HEXA-AS1, PRKN, OSBPL2, SUPT7L, CIITA, MOS, DHX34, SUGP1, ZNF234, PREX2, DDX27, BCL2, RNF17, LGALS8, QTMAN, GNAS, MYO16, ZNF613,
PSMC4, VWA7, TNXB, PLEKHH3, NDUFA2, TNFSF11, SYCE1L, TAS2R4, ZMYND8, GCKR, GFOD3P, DNAH2, TXLNG, ASB1, OSGIN2, SCN4A, SAFB2, KIAA0087, PTPN1, KSR1, NRDE2, MNT, MED16, TCP10L, NOL10,
FZD8, PURG, AKIRIN2-AS1, ADARB2, MAU2, SQOR, LOC100131532, MAGIX, LOC100294145, H2AC4, ZSWIM8, MTHFSD, LOC100093698, FAM90A1, HCN4, AGAP2, CPLANE2, TDRKH, AP4E1, KAZALD1, BCAS4, CATR1, SNHG20, PIAS4, KCNC4,
ITIH4, FAT1, DNMT3L, OSGIN1, SPATA31C2, ATG2A, NDUFAF5, DRD3, GJA9, TRIO, LIMS3, ZFTRAF1, FARP2, YIPF4, GHRH, AGPAT4, ZFP2, NOP14-AS1, PTGS2, FCN2, IL36R, RBM48, ZIC4, LINC00588, ZNF79

Down-regulated or lower (300):
WSCD2, ZMYND10, LDHAL6B, SEC14L3, GJA8, RGSL1, HTR4, TEDC2, RUNDC3A, CEP295, SPACA1, PGAM1, CCDC177, DRD2, AMBN, TAAR5, SCN10A, LOC100131298, RPL23A, MAP3K19, ACTL6B, STX2, RPS13, POLDIP3, ETNK2,
SLC14A2, RPL27, TSNAXIP1, CNOT9, CLCN5, PRPS1L1, ICOSLG, SREBF2, BTK, NIPSNAP1, HFE, THRA, KLHL35, RPS23, F2RL3, FLJ20712, TBC1D22B, HLA-DRB4, RPL7A, DRICH1, ELK1, GNPDA1, CHAF1B, APAF1, RIMS3,
TRIM26, NAT8B, CASC3, EEF1A1, ADAM22, TSSK2, SLC9A3, KLHL36, SPIDR, NUDC, RPL21, CCT8L2, MPST, LOC145678, BPY2, CYREN, RPAP1, ITSN1, N4BP2L2-IT2, AQR, NAGA, PML, CASP10, LIG3, MAGEA8,
PNLIPRP1, CHRNA2, XYLB, ADCK2, PCYT1A, STUB1, KIR2DS3, CRB1, NEUROD6, RPL30, RPS3A, NECTIN1, BLVRA, TPGS2, CETN1, TAPT1, METAP1, NEBL, NPAT, AP2A2, NR6A1, SLC22A2, GPR4, INSIG1, MTNR1A,
GGA3, MYO3A, DNAI1, PCDHB6, UCHL5, ACOT9, PAGR1, TBL1Y, LYRM9, EPCIP, PAFAH1B2, BTG4, B3GNT1, HTR1A, SLITRK2, PLD2, SPAG5, IMPG2, RPL8, DNAH3, PRELP, RPL9, DNAJC8, LINC00652, TUBB,
HDAC2, FSHR, CASP6, CDK1, HCCS, DGKB, PSMD5, HIGD1B, FAM182B, FOXN3-AS2, IFT22, CFAP74, GPR32, BBS9, CACNG3, ANGPT4, CD33, TMEM97, SDHB, HSD17B10, FGF5, LMX1B, MTHFR, MPC2, PXN,
ACOT11, FLOT2, ZNF440, MID1, TYRO3, PCDHB12, TAF6, CSE1L, ABCG4, RPS10, PLEKHG6, NCKIPSD, GOSR1, PRAMEF11, PLA2G3, PIAS1, ETV3, CHD8, CRHR2, KAT5, ART1, SLC5A2, SVEP1, ATF7, PRY,
SSX3, AURKC, PUF60, CPSF4, RNH1, DNPH1, BLMH, CNR2, RHO, ARR3, TUB, SLC5A12, P2RY4, TMEM212, LPAR3, TMEM106C, ZNF280B, PSG11, NTRK3, COL4A3, LOC647070, FDFT1, RPSA, TRMT44, GLRA2,
RPL32, DBF4B, GTSE1, DNAH6, RPS15A, MAP2K5, COTL1, RAB6B, PTGES2, PRKG1, MLLT10, DMC1, CACNA1F, GRIK4, NUP54, OPRM1, ARHGEF15, KCNQ3, RNF5, DRC3, EZH2, RGS7, SLC5A7, SIGLEC6, LRRC37BP1,
RPS4X, TBX5, CUBN, CDC20, SNX29P2, KLF8, PRCP, PCDHGB6, RPLP0, VPS39, RAB8B, GRK2, GUCY2D, AURKA, GINS4, DNAI2, CDX1, GJC1, SMC4, RPS6KA6, POU4F2, MAPK14, DEDD, TRHR, SBNO1,
IFT38, RPL3, GTF2A2, IGHG1, BIRC5, ONECUT1, RPS18, H2BC15, IFNA4, CNR1, CHRM2, CASZ1, LGI1, IFT56, PPIA, HCG4B, COA1, FGF6, CDC14A, CBX8, GPR12, SYNPO, PGM1, TEK, ALDOC,
NEK2, LBR, COPS4, FAM224A, SCN7A, ZBTB7B, LSS, CCDC33, MYCNOS, HNRNPA3P1, SLC19A1, RUVBL1, CNTLN, PRUNE1, MAP3K13, JRK, USH2A, RPS24, APBA1, SLC2A11, AGPAT3, SPTLC3, USP8, RPL41, CFAP45
